Gene set: GSE154649 Doxy 8-5Hrs DUX4-KO Hs AMLCells
Species: Homo sapiens
Database: Enrichr library Diabetes Perturbations GEO 2022
Study: GSE154649
Set type: genes differentially expressed in disease samples or models against controls
Resource: https://appyters.maayanlab.cloud/#/Gene_Expression_T2D_Signatures

Down-regulated or lower (219):
ABHD3, ACAP3, ACSL4, ACTA2, ADAMTS2, ADAP2, ADCY7, AGPAT1, AK4, AKAP10, AMACR, ANKRD6, ANO7, AP1M2, ARHGAP23, ARHGEF12, ARHGEF3, ARNT2, ASAP3, ATP13A1, ATP1A3, BORA, CACNB2, CAPN10, CC2D1B,
CCDC169, CCDC9, CCNG2, CD72, CEACAM19, CENPL, CENPP, CEP112, CEP68, CHST11, CHST5, CNFN, CNTN6, CORO7, CPM, CRABP2, CSRNP1, CT55, CYB561D1, CYTH1, DCAF4, DHRS4, DLC1, DOCK6, DRC9,
DTX2, EFR3B, EGFL8, EIF3CL, ELL, ELMO2, EMX2, ENHO, EPHA4, ERCC4, ETAA1, EXT1, FAHD2A, FAM184B, FAM227B, FAM229B, FBXL7, FOXC1, GDNF, GLI2, GNG10, GPAM, GPNMB, GREM2, GSN,
GTF2I, HDHD2, HOXA11, HS3ST3B1, HTR1D, HUNK, INSIG2, IQSEC2, ITGB4, KAT5, KAZALD1, KCTD17, KLF2, KLHL34, LCA5L, LHFPL5, LIG1, LIN37, LMBRD2, LRP2, LRRC37A, LTK, MANSC1, MAP6D1, MAP7,
MBLAC2, MED18, MID2, MINK1, MPHOSPH10, MRC2, MS4A2, MSRB1, MSX2, MYLK3, MYO19, MYOG, NEDD4, NOMO3, NOP9, NOX4, NR2C2, NUDT17, OGFOD3, OIP5, OSMR, OXT, PAM, PCDHA13, PCDHB9,
PDE11A, PGPEP1, PKD1, PLA2R1, PLCD1, PLEKHO2, PLS1, PMAIP1, PRCC, PRDM16, PRIMA1, PRKAA2, PRR19, PRRC2A, PRRT3, PSG2, PSMC3IP, QTRT1, R3HDM2, RAD52, RALGAPA2, RAPGEFL1, RAVER2, RFFL, RFX3,
RFX5, RGS17, RIMS2, RIPK1, RPS6KA5, RPSA2, RUMY2, S100A4, SAG, SDC4, SGSM1, SHTN1, SKIL, SLC12A9, SLC25A10, SLC25A24, SLC26A4, SMAD6, SMARCB1, SOCS5, SOX5, SPPL2A, SPSB3, SRCAP, SRCIN1,
SRRD, STAB1, SYTL4, TAF5L, TAPBP, TBC1D22A, THAP2, THAP5, TMEM141, TMEM62, TPRKB, TRAPPC2B, TRIB1, TRIM23, TRIM32, TRIM58, TRIM59, TRIM72, TRIQK, TSPAN15, TTC39C, TTPAL, ULK2, USP18, USP20,
VPS4B, WDR5B, WDR6, WDR75, ZBED8, ZBTB14, ZBTB41, ZC3H12D, ZDHHC24, ZNF142, ZNF226, ZNF470, ZNF510, ZNF527, ZNF578, ZNF829, ZNF891, ZNHIT1, ZXDC
